Organism: Mus musculus
Source: Enrichr library RummaGEO DrugPerturbations 2025
Set type: genes differentially expressed after treatment with a drug or compound
Resource: https://rummageo.com/

Up-regulated or higher (14):
Apof, Cyp27b1, Sbsn, Rhbdd2, Gnas, Crat, C1qbp, Tfap2b, F12, Eml3, Gtf2b, Foxred1, Dpp7, Hyal2

Down-regulated or lower (61):
Pcdhga4, Amotl1, Prkcq, Cd38, Cyp4b1, Arhgap31, Arrb1, Flt4, Stab2, Tlr4, Pitpnc1, Sema6a, Entpd1, Edil3, Plxnc1, Plekhg1, Lgalsl, Nrp2, Fam171a1, Rasal2, Stk17b, F8, Flt1, Ehd3, Tspan7,
Kdr, Ankrd53, Adgrf5, Mmrn2, Dse, Filip1, Elk3, Akt3, Nav1, Dnase1l3, Lhfpl2, Skil, Cnksr3, Kit, Rgl1, Fat4, Mylip, Adam23, Fam167a, Lrrk2, Gimap4, Zfp366, Tcf7l2, C1qtnf1, Wipf1,
Ntn4, Kynu, Acer2, Epb41l2, Ptprb, Ezh1, Fgd5, Maml2, Adgrl4, Mrc1, Itpkb

Gene set: GSE202175 1 V 0 TRIPTOLIDE MOUSE
Study: GSE202175
